Experiment: NORAD experiment 211
Species: Homo sapiens
Database: LncRNA2Target, expression changes after lncRNA knockdown or overexpression

Genes that go up (1203):
ABCC5-AS1, ABCC6, ABI1P1, ABO, ACSM6, ACTBP14, ACTG1P1, ACTG1P24, ACTL7A, ACTL8, ADAMTS7P4, ADCY7, ADD1, ADGRA1, ADGRL2, ADH1A, ADH4, ADORA2A-AS1, AFM, AGR2, AIFM3, AIM2, AKAIN1, AKIRIN1P1, AKR1B1P1,
AKR1B1P3, AKR1C5P, AKR1D1, ALG1L11P, ALPG, ALX4, AMPD1, ANAPC10P1, ANKRD20A9P, ANKRD30A, ANKRD35, APBB1IP, APLNR, APLP1, APOA1, APOC2, AQP5, AQP7, AQP8, ARHGDIG, ARHGEF15, ARHGEF16, ARHGEF38, ARL8A, ARSF,
ART1, ART4, ASAH1, ASB4, ASPDH, ATOSA, ATP13A2, ATP1B1P1, ATP5F1AP1, ATP5MC2P4, ATP6V1B1-AS1, AUTS2, AVPR2, B3GAT3P1, B3GNT2P1, BARX1, BBOX1, BCL2L10, BCRP2, BEND7P1, BHLHE41, BHMT, BIRC7, BMP7-AS1, BMPR1AP2,
BNC2-AS1, BNIP3P40, BNIP3P42, BOD1L2, BOLA3P3, BPHL, BPIFA2, BSN-AS1, BSPRY, BZW1P1, C1orf115, C1orf185, C20orf203, C22orf46P, C8G, C9orf50, CACNA1C-AS2, CACNA1C-IT1, CACNG5, CACNG7, CADM2, CADM3, CADPS, CALM3, CALML4,
CAMK2N1, CAPN1, CAPRIN1, CARM1LP, CASC15, CASC23, CASC6, CASS4, CBX3P3, CCDC154, CCDC187, CCDC74B, CCDC83, CCL22, CCND3P1, CCNHP1, CCNL2P1, CCR6, CD248, CD28, CD302, CD5L, CD9, CDC42P4, CDH12P2,
CDRT4, CEACAMP9, CELA1, CELSR1, CERS3, CFAP96, CGA, CHAD, CHAT, CHPF2, CHRNA9, CHST6, CICP26, CIMAP1C, CIMAP1D, CKM, CLDN4, CLEC2L, CLIC4P3, CLRN1, CMA1, CNBD1, COX6CP2, CPA1, CRAT,
CRHR1, CRISP3, CRNN, CROCCP4, CRTAC1, CRYBA1, CRYGC, CSTPP1, CTRB1, CTSG, CTSLP8, CX3CL1, CYCSP45, CYCSP52, CYP1B1, CYP21A2, CYP26B1, CYP26C1, CYP3A52P, CYP4A22, DBET, DBIP2, DCAF13P1, DEFA10P, DEFB108B,
DEFB126, DEFB130C, DENND6A-AS1, DHRS2, DIMT1P1, DIP2C-AS1, DIPK1C, DIRAS3, DKK4, DKKL1P1, DNAH12, DNAI2, DNAJB1P1, DNAJC19P6, DNM1P34, DNM1P50, DNMT3A, DOCK11P1, DOK2, DOK7, DPEP1, DPT, DRAP1, DSCAS, DSTNP2,
DUSP26, DUSP8P1, DYNLRB2, DYTN, EAF1-AS1, ECRG4, EDAR, EDN3, EEF1A1P1, EEF1A1P28, EEF1A1P36, EEF1B2P2, EFCAB14P1, EGR2, EIF1AX-AS1, EIF4A2P2, EIF4EP5, ELAVL3, ELOA3DP, ELSPBP1, EPCIP, ERCC5, ERICH4, ERP29, ERVV-1,
ERVV-2, ETDC, ETV3L, EVX1, EXOC3L4, EYA4, F8A3, FAIM2, FAM133CP, FAM161B, FAM222A-AS1, FAM228A, FAM30A, FAM66D, FAM87B, FAM90A12, FAM90A25P, FARSA-AS1, FCGBP, FCGR2C, FCHSD1, FCRL4, FER1L6-AS2, FHAD1, FIBCD1,
FKBP2, FLT1, FLT3LG, FMO10P, FMO3, FMR1-IT1, FNDC7, FOLR2, FOLR3, FOXF1, FOXJ1, FOXK1, FOXL1, FREM3, FSBP, FTCDNL1, FTH1P19, FTH1P21, FTH1P4, FTLP13, FUT2BP, FXYD3, FYB2, GABRA4, GADD45G,
GALR3, GAPDHP15, GAPDHP16, GAPDHP57, GAPDHP69, GARIN1B, GARIN6, GAS2L1P2, GBX1, GCOM1, GFRA2, GGCX, GJA5, GK-AS1, GLIS3-AS1, GLP1R, GLYATL1B, GNG14, GOLGA2P1, GOLGA2P10, GOLGA2P2Y, GOLGA6L1, GOLGA8O, GOT2P3, GP2,
GPC5-IT1, GPR142, GPR158-AS1, GPR22, GPR4, GPR75-ASB3, GPRIN2, GPX5, GRAP, GRAPL, GRIFIN, GRIN2B, GRK5-IT1, GRM5-AS1, GRPR, GSTA1, GSTA2, GSTM1, GTF2IRD1P1, GULOP, GVINP2, H1-5, H2AC8, H2AZ2P1, H2BC26,
H3C12, H3Y1, H4C10P, HCAR1, HCCAT5, HCRT, HECW1-IT1, HEPACAM2, HEXD, HGC6.3, HK2P1, HLA-DQB2, HMGB1P16, HMGB1P40, HMGB1P41, HMGB3P10, HMGB3P6, HMGN1P17, HMGN2P5, HMMR-AS1, HNRNPA1P12, HNRNPA1P19, HNRNPA1P24, HNRNPA1P9, HNRNPCP4,
HNRNPH3, HNRNPLP1, HOTAIR, HOXC12, HOXC13-AS, HOXD4, HPN, HPSE2, HRH3, HSD17B2, HSD17B3, HSD3B1, HSFX3, HSPA2, HSPD1P4, HSPE1P20, HSPE1P6, HTR1DP1, HVCN1, HYDIN, IER3-AS1, IFITM5, IFT70B, IGFALS, IGFBP7-AS1,
IGFL1, IGFN1, IGHV4-4, IGHVII-40-1, IGKV3-7, IGLV1-40, IGLV2-11, IGLV3-16, IGLV3-9, IGLV4-3, IGLVI-63, IGLVIV-59, IGLVV-58, IL27RA, IMPDH1P4, INA, INGX, INSYN1-AS1, INTS9-AS1, IPCEF1, IPO7P1, IQCK, IQCM, IRS1, IRS4,
IRX2, ITFG2-AS1, ITIH4, ITLN2, ITM2A, ITPRIPL1, JADE2, JCHAIN, JPH3, KATNBL1P6, KCNJ12, KCNK4, KCNMA1-AS3, KCNQ2, KCNU1, KLF4, KLHL31, KLHL35, KLHL40, KLRF1, KNG1, KREMEN1, KRT17P1, KRT17P2, KRT18P1,
KRT18P13, KRT18P29, KRT18P39, KRT18P52, KRT19P2, KRT32, KRT85, KRT8P31, KRT8P43, KRT8P9, KRTAP20-2, KRTAP5-6, LAMB2, LAMTOR3P2, LAPTM5, LBX1-AS1, LCN1, LCN12, LCN15, LDB1, LGALS12, LGALS9C, LGSN, LHFPL3, LILRA4,
LILRB4, LINC00200, LINC00326, LINC00327, LINC00330, LINC00342, LINC00343, LINC00349, LINC00462, LINC00479, LINC00482, LINC00517, LINC00547, LINC00567, LINC00602, LINC00629, LINC00677, LINC00691, LINC00886, LINC00922, LINC00970, LINC01011, LINC01028, LINC01124, LINC01127,
LINC01140, LINC01141, LINC01169, LINC01213, LINC01320, LINC01323, LINC01343, LINC01396, LINC01473, LINC01474, LINC01531, LINC01543, LINC01545, LINC01550, LINC01633, LINC01635, LINC01639, LINC01659, LINC01670, LINC01678, LINC01694, LINC01725, LINC01747, LINC01799, LINC01802,
LINC01803, LINC01818, LINC01827, LINC01848, LINC01875, LINC01897, LINC01903, LINC01931, LINC01941, LINC01944, LINC01968, LINC01990, LINC01993, LINC02004, LINC02026, LINC02046, LINC02063, LINC02096, LINC02125, LINC02223, LINC02230, LINC02271, LINC02273, LINC02277, LINC02326,
LINC02345, LINC02346, LINC02347, LINC02351, LINC02354, LINC02360, LINC02371, LINC02411, LINC02417, LINC02422, LINC02450, LINC02457, LINC02470, LINC02474, LINC02477, LINC02489, LINC02521, LINC02522, LINC02568, LINC02574, LINC02885, LINC02906, LINC02908, LINC03040, LINC03122,
LINGO4, LMF1, LMO3, LOC102724354, LOC102724560, LOXL1, LPA, LRRC14B, LRRC37A12P, LRRC52, LRRC74B, LRTM2, LYL1, LYST-AS1, LYZL6, MAGEC3, MAGED4, MAP6, MAPRE1P1, MARCKSL1, MARK3P3, MARK4, MCCD1, MCOLN3, MDP1,
MED28P1, MFAP2, MGAT2, MGAT3-AS1, MIMT1, MIR1244-4, MIR130B, MIR138-1, MIR181D, MIR191, MIR1915, MIR193A, MIR23A, MIR3125, MIR3138, MIR3144, MIR3150BHG, MIR3174, MIR3177, MIR320B2, MIR320E, MIR324, MIR33B, MIR3660, MIR3679,
MIR4256, MIR4257, MIR4319, MIR4664, MIR4690, MIR4743, MIR4766, MIR5087, MIR5192, MIR548AN, MIR548I2, MIR548Y, MIR567, MIR5684, MIR5685, MIR5693, MIR602, MIR619, MIR647, MIR6745, MIR6757, MIR6766, MIR6775, MIR6777, MIR6851,
MIR6858, MIR6859-1, MIR6865, MIR6888, MIR7850, MIRLET7A1, MMP13, MPZL2, MRPL37P1, MSL3B, MSN, MT-CO1, MT-CO3, MT-ND4, MT-ND4L, MT-ND5, MT2P1, MTATP8P1, MTCO1P20, MTCO2P15, MTCO3P29, MTCYBP33, MTCYBP34, MTHFD2L, MTND1P17,
MTND2P12, MTND5P15, MTND5P29, MTND6P3, MTNR1B, MTRNR2L12, MTRNR2L3, MXRA5, MYH7, MYL12BP3, MYLK-AS2, MYLK4, MYLKP1, MYO3B, MYO5BP2, MYOD1, MZB1, NARF-AS1, NARF-IT1, NAT8B, NAV2-AS2, NCF1, NDRG1, NDUFB1P1, NDUFB4P6,
NDUFB5P2, NEFM, NENFP1, NEU4, NEURL1B, NEUROD2, NF1P3, NHERF2, NHERF4, NLRP4, NLRP8, NOTCH3, NOX1, NPBWR2, NPM1P18, NPM1P34, NPRL2, NPSR1-AS1, NRBF2P3, NRXN1, NUCLEOLINP1, NUP210P3, NXPE4, OBSCN-AS1, OCM,
OFCC1, OMD, OMP, OPRM1, OR10A2, OR10A4, OR14A2, OR1F2P, OR1X1P, OR2C1, OR2D3, OR2L1P, OR2L5, OR2R1P, OR2T10, OR4A47, OR51AB1P, OR52B5P, OR52P1, OR52X1P, OR6A2, OR6C71P, OR7A5, OR7E126P, OR7E99P,
OR8A1, OR8K4P, OR9A1P, OSBPL10-AS1, OSCAR, OSTM1-AS1, OTC, OTP, OTUD4P1, PABPC1L, PABPC1P1, PABPC1P2, PARAL1, PARP3, PAXBP1-AS1, PC, PCA3, PCBP1, PCDHB15, PCDHGA11, PCDHGB9P, PCMTD1P7, PDE3A, PDE4C, PDE7A,
PDIA2, PDSS1P1, PECAM1, PENK, PFN1P1, PFN1P11, PGAM1P10, PHF3, PIK3R5, PKHD1L1, PLA2G4D, PLA2G5, PLAT, PLCG1-AS1, PLEKHB1, PLG, PNLDC1, PNLIPRP3, POLR2A, POLR2LP1, PPFIA2-AS1, PPIAP15, PPIAP42, PPP1R14BP3, PPP1R26P1,
PPP1R42, PRADC1P1, PRF1, PRKCB, PRMT6, PRND, PROKR1, PROS2P, PROX1-AS1, PRR27, PRR29, PRR32, PRSS22, PRSS46P, PRSS55, PRSS58, PSKH2, PSMC1P1, PSMC1P2, PSMC1P9, PSPC1P1, PTCHD1, PTGDS, PTGER4, PTMAP2,
PTMAP3, PTPRZ1, PWRN1, PWRN4, PYGL, PYY2, R3HDML, RAB25, RAB40AL, RAET1E-AS1, RAP2C-AS1, RARRES2P5, RASGRF1, RASSF1-AS1, RASSF10, RBBP4, RBMXP4, RBP2, RC3H1, RD3, REELD1, REM1, RERG-AS1, RFX6, RGL4,
RGPD4-DT, RGSL1, RHOT1P3, RN7SKP151, RN7SKP180, RN7SKP198, RN7SKP202, RN7SKP22, RN7SKP239, RN7SKP295, RN7SKP78, RN7SL145P, RN7SL187P, RN7SL246P, RN7SL263P, RN7SL285P, RN7SL339P, RN7SL342P, RN7SL371P, RN7SL395P, RN7SL470P, RN7SL473P, RN7SL524P, RN7SL526P, RN7SL581P,
RN7SL648P, RN7SL745P, RN7SL78P, RN7SL851P, RN7SL856P, RNA5SP122, RNA5SP145, RNA5SP157, RNA5SP175, RNA5SP271, RNA5SP29, RNA5SP400, RNA5SP410, RNA5SP421, RNA5SP507, RNASE2, RNF133, RNF183, RNF208, RNF24, RNF43, RNU1-75P, RNU2-19P, RNU2-22P, RNU2-35P,
RNU2-50P, RNU2-52P, RNU2-70P, RNU4-1, RNU4-82P, RNU5B-1, RNU5B-2P, RNU5F-4P, RNU6-1011P, RNU6-1025P, RNU6-1279P, RNU6-12P, RNU6-158P, RNU6-234P, RNU6-272P, RNU6-307P, RNU6-335P, RNU6-342P, RNU6-375P, RNU6-389P, RNU6-429P, RNU6-448P, RNU6-466P, RNU6-484P, RNU6-529P,
RNU6-598P, RNU6-695P, RNU6-729P, RNU6-805P, RNU6-80P, RNU6-854P, RNU6-856P, RNU6-90P, RNU6-918P, RNU7-123P, RNY4P23, ROBO4, RORB-AS1, RPL10AP2, RPL10P8, RPL12P11, RPL12P29, RPL12P37, RPL12P4, RPL17P17, RPL17P33, RPL17P35, RPL21P134, RPL21P54, RPL21P7,
RPL22P19, RPL22P4, RPL23AP19, RPL23AP37, RPL23AP42, RPL23AP57, RPL23AP61, RPL23AP74, RPL23P4, RPL24P4, RPL26P29, RPL26P3, RPL31P49, RPL32P26, RPL36AP36, RPL36AP43, RPL37P6, RPL5P12, RPL5P20, RPL5P3, RPL6P24, RPL6P9, RPL7AP10, RPL7AP15, RPL7AP57,
RPL7AP65, RPL7L1P13, RPL7P60, RPL7P8, RPL9P2, RPS10P16, RPS10P28, RPS10P5, RPS14P4, RPS15AP36, RPS26P24, RPS27AP9, RPS28P7, RPS29P28, RPS29P29, RPS3AP24, RPS3AP53, RPS4XP19, RPS4XP2, RPS5P2, RPSAP51, RPSAP68, RPSAP74, RRM2P2, RSU1P1,
RTN4RL1, RTP5, RUFY4, S100A10, S100A11P2, SACK1A-AS1, SAGE4P, SAMD11, SAMM50P1, SAP30L, SAPCD1-AS1, SAR1AP2, SCARB1, SCARNA14, SCN11A, SCN4B, SCNN1B, SDR42E2, SEC11B, SELENOKP1, SEMA4B, SEPTIN7P3, SERPINB4, SESTD1, SETP20,
SETP22, SGCD, SH3BP2, SHISA8, SIGLEC15, SIRT2, SKIDA1, SLC17A6, SLC17A9, SLC22A12, SLC22A31, SLC25A39P1, SLC25A52, SLC26A4-AS1, SLC29A3, SLC2A9, SLC39A12, SLC47A1P1, SLC5A10, SLC6A21P, SLC6A5, SLITRK1, SLX1A, SMAD1-AS2, SMARCA2,
SMIM14, SMIM23, SMIM28, SNHG3, SNORA46, SNORA74D, SNORA77, SNORD116-12, SNORD116-19, SNORD127, SNORD13P3, SNORD36C, SNORD62A, SNORD73B, SNORD82, SNORD9, SNRK-AS1, SNRPCP5, SNRPFP2, SNRPGP4, SNX18P27, SNX18P5, SOCS3, SOD1P1, SOX14,
SOX21-AS1, SOX8, SP3P, SPATA18, SPATA22, SPATA4, SPDYE11, SPINK13, SPMIP6, SPRED2, SPTLC1P2, SRGAP3-AS2, SRSF9P1, SSH3, SSMEM1, SSTR4, SSTR5, ST7-AS2, STAB1, STAC3, STAM-DT, STEAP3-AS1, STH, STIP1P3, STMN4,
STPG2-AS1, STPG3, SULF1, SYNDIG1L, TAC4, TAF5L, TAS2R46, TAS2R63P, TBC1D32, TBX21, TCEAL3-AS1, TDRG1, TEKT3, TENM4, TERF1P1, TERT, TET2-AS1, TEX26-AS1, TEX46, TFAP2D, TGIF2LY, TGM7, THAP12P2, THUMPD3P1, TIA1,
TLE7, TLN2, TLR9, TM6SF2, TMEM105, TMEM145, TMEM190, TMEM191B, TMEM246-AS1, TMEM247, TMEM26, TMEM272, TMEM72, TMPRSS7, TMSB10, TNFRSF10A, TNPO1-DT, TOP3B, TOPORSLP, TP53, TP53AIP1, TPRKBP2, TPTE2P3, TREML3P, TRGV1,
TRGV2, TRIB2, TRIM49C, TRIM51FP, TRIM51G, TRIM51HP, TRIM51JP, TRIM64EP, TRIML2, TRO, TSIX, TTC22, TTC32, TTLL5, TUBAP4, TYRL, UBE2SP2, UGT2B4, UNCX, UNK, UQCRHP2, VAC14-AS1, VCAM1, VCPIP1, VDAC1P1,
VDAC1P10, VDAC1P12, VGLL4, VILL, VSNL1, VSTM2A-OT1, VTA1P1, VWA2, VWA3B, WASH6P, WFDC1, WFDC9, WFIKKN1, WHAMMP3, WNT2, XAGE1B, XIAPP2, XYLT2, YAP1P1, YTHDF1P1, YTHDF2P1, YWHAEP1, YWHAQP6, YWHAZP1, YY1P2,
ZAN, ZAP70, ZBTB18, ZBTB40-IT1, ZBTB8OSP2, ZDHHC20P1, ZHX1-C8orf76, ZIC1, ZKSCAN8P2, ZMIZ1, ZNF114, ZNF23, ZNF30-AS1, ZNF322P1, ZNF366, ZNF559-ZNF177, ZNF597, ZNF626, ZNF705G, ZNF718, ZNF750, ZNF837, ZNF849P, ZNF862, ZNF890P,
ZNF969P, ZPLD1, ZRANB2-AS1

Genes that go down (663):
ABCG8, ABRA, ABTB3, ACER1, ACTA2-AS1, ADAMTS19-AS1, ADAMTS5, ADPGK-AS1, AGAP13P, AIMP1, AK7, AK8, ALDH1A2, ALG1L10P, ALKBH3, ALOX12P1, AMER1, ANO4, ANP32CP, APOBEC3H, APOH, ARGLU1-DT, ARMS2, ART5, ASCC3,
ATP1A1, ATP1B3, ATP5F1EP2, ATP6V1G1P4, AWAT1, AZGP1, BAALC-AS2, BANCR, BCLAF1P2, BHMT2, BICDL2, BMPR1B, BRAFP1, BTBD6, BTF3, BTG4, BTN2A3P, BTNL2, C12orf43, C12orf56, C17orf78, C20orf204, C8orf34-AS1, CA4, CAMLG,
CASC18, CASQ2, CBX3P4, CBX3P9, CBY2, CCDC27, CCL7, CCRL2, CCT8, CD24, CD52, CD53, CD84, CDC26, CDC45, CDH26, CEACAM16, CEP72, CERNA1, CFAP58, CFAP77, CFI, CHMP4A, CHPT1, CIART,
CICP17, CIMIP2A, CNN2P1, COLGALT2, COX5BP6, COX7A1, CPN2, CPNE1, CRCP, CRIPTOP7, CRPPA-AS1, CSE1L, CSNK2A3, CSPG4P5, CT45A11P, CTBP2P7, CTNNA1, CTSS, CUL4A, CYCSP34, DAP3P2, DBX2, DCLRE1A, DDX11-AS1, DDX11L10,
DDX19B, DDX23, DEFB115, DES, DGCR12, DHX8, DMBT1L1, DNAJC5B, DOCK10, DPM1, DRG1, DTNB, DUSP12, DUSP28, DUTP6, DUTP7, DUXAP4, DYNAP, DYNC1I2P1, ECI2, EEF1A1, EEF1A1P24, EEF1A1P30, EEF1A1P4, EEF1A1P7,
EEF1GP5, EIF2D, EIF3L, EIF4A2P3, EIF5, EIPR1-IT1, ELF3, ELN-AS1, ENO1, ENTR1P1, ERHP1, ERI3, ERVK-28, ESD, EXOC1, EZR-AS1, FABP5P3, FAM241B, FAM3C2P, FAM86B2, FAM90A2P, FANCD2, FBXO36, FCF1P6, FCRLB,
FDPSP5, FEN1P1, FERP1, FHL1, FLNA, FOXB1, FOXCUT, FOXD4L4, FOXR2, FRG2JP, FRYL, FSCB, FSCN3, FTH1P24, FXN, FYTTD1P1, GAB4, GCH1, GDE1, GDI2P2, GGCT, GGTLC1, GLA, GMNN, GMPSP1,
GNG10, GOLGA2P8, GOLGA8Q, GOLT1A, GOSR2, GPN1, GPR176, GPR18, GRK6P1, GRM4, GRXCR2, GSTM5, GSTT2, GYPB, H1-1, H2AC20, H2AZP3, H3-3B, H4C2, HCN2, HEATR1, HEMK2, HIF1A-AS1, HMGB1P24, HMGB1P39,
HMGB3P14, HMGCL, HMGN1P2, HMGN2P21, HNRNPA1P22, HNRNPA1P43, HNRNPA1P62, HOXD1, HSD17B7P1, HSP90AA4P, HSPB1P2, HSPD1P12, HTR7, HUS1, HYCC1, IARS1, IDI2, IFNA20P, IFTAP, IGHVIII-2-1, IHH, IL37, ILDR2, IMMT, IMP3,
IPO5, IQCF1, ISLR2, ITGB1BP1, JMJD1C, KLF17, KPNA2P2, KPTN, KRT18P46, KRT8P3, KRT8P48, KRTAP19-3, KRTAP5-10, KRTAP6-3, LDHAP3, LETMD1, LHFPL4, LIMA1, LINC00323, LINC00562, LINC00612, LINC00700, LINC00705, LINC00706, LINC00840,
LINC00865, LINC00867, LINC00895, LINC00937, LINC00964, LINC01067, LINC01085, LINC01099, LINC01118, LINC01143, LINC01173, LINC01203, LINC01264, LINC01389, LINC01666, LINC01733, LINC01750, LINC01765, LINC01788, LINC01819, LINC01846, LINC01886, LINC01902, LINC01965, LINC02029,
LINC02051, LINC02064, LINC02065, LINC02141, LINC02145, LINC02157, LINC02196, LINC02272, LINC02385, LINC02405, LINC02421, LINC02473, LINC02576, LINC02694, LINC02905, LINC02912, LINGO1-AS1, LOC102723451, LRRC63, LSM11, LYPD5, LYPLAL1, LYZ, MAK, MAP1LC3B,
MCCC1, MDC1-AS1, MED20, MICOS10, MIR31HG, MIR3657, MIR3662, MIR367, MIR4635, MIR544B, MIR5581, MIR5702, MIR6772, MIR6835, MKNK1-AS1, MLH1, MMP20, MRGPRG-AS1, MRM2, MRPL1, MRPL13, MRPL21, MRPL30P1, MRPL46, MRPL53P1,
MRPS18B, MRRF, MSNP1, MTCO1P12, MTCO3P39, MTCO3P43, MTND1P29, MTND2P32, MTND2P5, MTND4P27, MUC5B, MYL12A, MYL12AP1, MYL12B, NAP1L1P1, NCF2, NCKAP1L, NDST1-AS1, NDUFA3P1, NDUFA5P2, NDUFAB1, NDUFB4P1, NDUFS4, NECAP1P2, NEIL2,
NFX1, NFYB, NGB, NMBR, NOP14, NPC1L1, NPM1P6, NSUN4, NT5M, NUDT16L2P, NUDT9, NUP153, NUTM2G, NXPH1, ODR4, OPHN1, OR11K1P, OR13G1, OR1L8, OR2N1P, OR51B6, OR51K1P, OR6C3, OR7E7P, OR7E91P,
OR7L1P, OXCT2, PABPC1L2A, PARD3-DT, PARD3B, PCDHA12, PCNPP3, PDCD7, PDE12, PDLIM1P4, PEAK1, PET100, PEX19, PGAM1P6, PIGC, PIGR, PIP5K1P1, PKD1L3, PLA2G10, PLAAT2, PLD1, PLEKHG7, PLEKHO2, PLET1, PLGLA,
PNLIPRP1, PNPT1, POGLUT2P1, POLI, POLR1B, PON1, POTEM, PPP1R7, PPP4R1-AS1, PRAM1, PRICKLE2-AS2, PRRT3-AS1, PRTFDC1, PRXL2C, PSMD12, PSMD12P1, PTBP1P, PTCD3, PTCSC2, PTGES3P3, PTPN2P2, PWP2, PYCARD, RAB3IP, RARRES2P6,
RARS1, RARS1P1, RBBP4P1, RCN1P2, RET, RETREG1, RFPL4A, RIMBP2, RN7SL127P, RN7SL202P, RN7SL444P, RN7SL560P, RN7SL566P, RN7SL614P, RN7SL619P, RN7SL751P, RN7SL798P, RNA5SP137, RNA5SP268, RNA5SP450, RNA5SP474, RNA5SP479, RNA5SP494, RNR2, RNU1-134P,
RNU4-22P, RNU6-100P, RNU6-1043P, RNU6-1272P, RNU6-1310P, RNU6-1337P, RNU6-213P, RNU6-315P, RNU6-343P, RNU6-418P, RNU6-485P, RNU6-540P, RNU6-652P, RNU6-678P, RNU6-930P, RNU6ATAC24P, RNU6ATAC8P, RNU7-45P, RNY1P16, ROPN1L, RORA, RP2, RPL10A, RPL10P15, RPL10P9,
RPL12, RPL12P8, RPL13P4, RPL21P1, RPL21P107, RPL21P119, RPL21P44, RPL23AP49, RPL23AP58, RPL23AP90, RPL23AP97, RPL23P8, RPL26P28, RPL29P12, RPL3, RPL31P50, RPL37AP1, RPL39P5, RPL4, RPL7P11, RPL7P38, RPL7P58, RPL9P32, RPLP1P13, RPP38,
RPRD1B, RPS10P3, RPS20P23, RPS27AP12, RPS29, RPS29P1, RPS29P17, RPS29P5, RPS3AP3, RPS3AP38, RPS3P1, RPS4XP13, RPS4XP6, RPS8, RPSAP18, RPSAP45, RPSAP69, RPUSD2, RRM1, RSPH6A, RSPH9, RTL9, RTP1, S100A2, SAMSN1,
SCARNA13, SCGB2A2, SDC4, SDHB, SDR9C7, SERHL2, SERPINB13, SETD9, SETP3, SF3B1, SFT2D1, SFTA1P, SHANK2-AS1, SHISA6, SLA2, SLC14A1, SLC19A3, SLC19A4P, SLC25A15P5, SLC25A26, SLC26A8, SLC36A3, SLC47A1, SLC6A1, SLC7A6,
SLC8A3, SLCO3A1, SMCO1, SMIM11B, SNHG12, SNORA13, SNORA15B-2, SNORA63C, SNORA63D, SNORD100, SNORD116-13, SNORD116-7, SNRNP40, SNRPGP14, SNTN, SNX18P3, SPACA4, SPATA1, SPATA31D1, SPCS2P1, SPDYE2B, SPDYE5, ST13P11, ST13P19, STAP2,
STAR, SUDS3, SULT1C2, SUPT4H1P1, SURF1, SVOPL, SYCE3, SYNJ1, TAGLN3, TARDBPP2, TAS2R10, TAS2R15P, TATDN2, TBC1D15, TEX29, TFB2M, TGM3, TMC3-AS1, TMCO5B, TMEM108-AS1, TMEM114, TMEM138, TMEM198B, TMEM256-PLSCR3, TMEM266,
TMEM270, TMEM72-AS1, TMIGD3, TMPRSS4, TMPRSS6, TNNI3, TNPO3, TPM3P8, TPMTP1, TPTE2P6, TREML1, TRMT6, TRPC7, TRPC7-AS1, TRPM6, TSNAX-DISC1, TUBAP2, TUBBP2, TUBGCP3, TUBGCP5, TXK, UBA52P5, UBE2D2, UBE2E1-AS1, UBE2Q2P6,
UBE2T, UBE2V1P2, UBL4B, UCA1-AS1, UPB1, UPF2, UPP2, UQCRBP2, UST, UXT, VN1R48P, VPREB3, VTN, WAPL, WARS2, WBP11P1, WNT4, WTAP, XPNPEP2, YBX1P1, YWHAQP7, ZBTB20-AS1, ZFR, ZNF146, ZNF225,
ZNF29P, ZNF300P1, ZNF302, ZNF385C, ZNF530, ZNF567-DT, ZNF670, ZNF733P, ZNF8, ZP2, ZRANB1, ZSCAN21, ZSWIM2
